Gene list: AD-31-PI82_10uM
Species: Homo sapiens
Database: Harmonizome dataset NIBR DRUG-seq U2OS MoA Box Gene Expression Profiles
Description: Dose=10uM, 2-(benzyloxy)-5-(2-fluoropyridin-4-yl)-N-(pyridin-3-yl)benzamide, LRRK2 gene inhibitor targeting LRRK2 (Novartis, 68107965)
Link: https://pubchem.ncbi.nlm.nih.gov/compound/68107965
Set type: drug perturbation
Association: gene-drug perturbation associations by differential expression of gene following drug perturbation
Measurement: gene expression by RNA-seq

Increased expression (24):
MT2A, TGM2, UPP1, TIMP1, KISS1, EIF4EBP1, HMGA1, ATP6V0B, IMP4, DMKN, SMAGP, SEC61A1, NME1, MRPL36, SSR3, CAMK1G, MFSD2B, NSMF, SYTL3, VGF, BOP1, AVPI1, SPRR2B, KIFC3

Decreased expression (35):
CRYAB RPL11 MAGED1 CXCL14 TMSB4X TPM1 SOX4 PMEPA1 NFKBIA KRT17 COL1A1 RBPJ GSN MAB21L4 S100A10 LOXL4 LRRC37B PINK1 CALD1 PDXK GADD45B PDLIM1 SKIL HAPLN1 MFAP2
ALDH3B1 CLU WNT11 SYNPO CLDN4 SMIM29 WWC2 FRMD5 FBXO2 GOLGA4
